CPC004 HCC515 24H-rottlerin-10.0
Homo sapiens, Enrichr library LINCS L1000 Chem Pert

Set type: genes differentially expressed after treatment with a drug or compound
Resource: https://clue.io/

Up-regulated or higher (133):
ABCB6, ADCY2, ADCYAP1, AKR1B1, AKR1C2, ALMS1, ALOX5AP, APEH, APOF, ARHGAP19, ARHGEF3, ASMT, ASRGL1, BAG3, BAZ2A, BCL7C, BCR, BTF3P11, BUB1, C2CD5, C5, CALM1, CAPN10, CAV2, CAV3,
CCKAR, CCL25, CCP110, CDH3, CDHR1, CDK10, CDKN2A, CEP76, CFH, CHRM3, COPS7A, CPD, CRBN, CYP1A2, CYP2W1, DAPK1, DCAF10, DENND2D, DNMT3L, DOCK6, DPM2, DTL, DTX3, EI24, EIF3A,
ERLIN1, ESR1, ESR2, ETV2, EZH1, FAM149B1, FAM234B, FDFT1, FNDC3B, FOXC2, FOXE1, FSCN1, GCFC2, GNAI3, GNAZ, GNRHR, GRM4, GRM7, GTSE1, HAUS5, HIGD2A, HLF, HS2ST1, HSD17B11, HSPA13,
IMPDH1, INTS9, ITGA10, ITGA8, JAK3, JUN, KDM3A, KLHDC2, LOX, MAIP1, MAP2K2, MEIS3P1, MRM2, MTMR7, MYCBP2, NBR1, NCR3, NOX1, NPAS2, NPBWR2, NQO2, PACSIN3, PAIP1, PAX4, PCK2,
PKP3, PLCE1, PLXDC1, PLXNA1, PMM2, PMP22, PNKP, PNLIPRP2, POLE2, POLR2I, PPARG, PPP2R5D, PRUNE2, PTK2B, RALBP1, RAP1GAP, RFPL2, RFX1, RPA2, RTN3, SDHAF3, ST6GAL1, STXBP2, SYK, SYNGR3,
TAS2R4, TAX1BP1, TBC1D1, THAP11, TKFC, TRIM13, YME1L1, ZWINT

Down-regulated or lower (253):
AAK1 ABCC3 ABHD2 ACADL ACO2 ACOT13 ACOT7 ACTB ACTR5 ADAMTS7 ADAMTS9 ADCK2 ADCY1 ADGRA2 ADGRB3 ADGRE3 ADI1 ADRB2 AGGF1 AHCYL2 AKAP8L AKR1C1 AKT2 AKT3 AKTIP
ALAD ALOX12 ALOX12B ALOX5 AMBRA1 AMD1 AMH ANKLE2 ANKRD12 ANKRD2 ANKRD36BP2 ANO10 ANO3 ANXA5 AP1M2 AP4S1 APAF1 API5 APOA1 APP APPBP2 APRT ARAP3 ARFGEF2 ARHGDIA
ARHGDIB ARHGEF10 ARHGEF40 ARL1 ARL2 ARL3 ARMC8 ARSB ART3 ASB1 ASB8 ASNS ASTN1 ATF5 ATP2C1 ATP5MJ ATP6AP2 ATP6V1D ATP8B4 BABAM2 BACH1 BAD BCAT1 BCL6 BICD2
BMAL1 BTN3A1 C22orf31 C22orf46P C2CD2 C7 C8A CA14 CACNA1I CACNB1 CACYBP CAD CADM4 CALR CALU CAPNS1 CAPRIN1 CAPRIN2 CASKIN2 CCDC33 CCDC40 CCDC81 CD47 CD68 CD84
CD86 CDC16 CDC42EP3 CDH18 CDHR5 CDK16 CDKL5 CES3 CETP CHD9 CHRNA4 CHRNA6 CHST3 CIAO3 CLDN9 CLEC5A CLTCL1 CMAS CNIH1 CNOT4 COL10A1 COL4A6 COL5A1 COMT COPE
COX5B CRB1 CREBBP CRISP3 CRK CRYAB CTSE CXCL1 CYP2C9 CYP2D6 DAXX DBN1 DCAKD DDOST DDX27 DEGS1 DLX4 DNAAF1 DNAJC1 DNPH1 DOT1L DPY19L2P2 DPYD DSCC1 DUSP3
DYNC1H1 EED EGFR EIF4EBP1 ELMO1 EMX1 EPB41L1 EPHB1 ETV5 FAM13A FAM215A FBXW4P1 FERMT2 FGF18 FGFR1 FGFR2 FLAD1 FLJ11292 FOLH1 FOXJ3 FRAT1 FRAT2 FUBP1 FUT2 FXYD3
GABRA5 GABRG2 GARNL3 GAS7 GDF2 GFI1B GIP GK GMIP GML GMNN GMPR2 GNB3 GPATCH3 GPX7 GRAMD1C GTF2A1 GTF2E2 GTPBP4 GUCA2B GUCY1A2 H2AC4 H2AC6 H2AC8 H2BC5
HAMP HCN2 HMGCS1 HNRNPC HOXC4 HPGDS HROB IKBKE IL1B IL1R1 JMJD6 KIF14 KNOP1 LAGE3 LINC01558 LRRC41 LSR MBTPS1 NENF NR4A3 NRP1 ODAD2 OPLAH OXCT1 PAFAH1B3
PIGF PIP4K2B PNMT POLB POP4 PPP1R13B PPWD1 PRKCI PSME2 PTPRC PUF60 RAB27A RPL39L RPN1 SACK1E SATB1 STAT5B TFDP1 TGFBR2 TIMM17B TMEM267 TP53BP2 TRAM2 XBP1 ZC2HC1C
ZNF10 ZNF79 ZNF862
